3hr thioridazine
Rattus norvegicus, Enrichr library TG GATES 2020

Set type: genes differentially expressed in rat or human cells and tissues after a compound
Resource: https://toxico.nibiohn.go.jp/english/

Genes (79):
Arl11, Sfpq, Mtus1, R3hdm2, Trappc13, Rtn4rl2, Myh11, Cers6, Lpar6, Tgfb3, Onecut1, Ppp2r5e, Clec9a, Siglecf, Rab30, Rrs1, Golph3l, Cldn25, Ddx3x-ps1, Tbc1d14, Slc30a9, Nedd4l, Id2, Dcun1d2, Slc34a2,
Cdkn1a, Itga6, Hycc2, Usp38, Ifgga2l1, Numb, Rnf217, Slc38a3, P2rx3, Ddr2, Sgk1, Pla2g4a, Stac3, Hmgcr, Cited2, Crem, Ccdc127, Mid1ip1, Rtp3, Cul2, Inhba, Wipi2, Rbm15, Dact1, Papss2,
Jun, Rhbdf1, Hdac2, Cyb5b, Atxn1l, Dab1, Sltm, Nupr1, Onecut2, Chd1l, Clec4m, Pafah1b2, Fahd1, Tamalin, Slain2, Gpatch2, Gpat4, Zdhhc23, Armc1, Xiap, Pla2g2d, Elavl1, Sema6c, Hspa14, Zhx2,
Bag3, Dusp6, Cnn3, Naa15
